Organism: Homo sapiens
Source: Harmonizome dataset LINCS L1000 CMAP Signatures of Differentially Expressed Genes for Small Molecules
Set type: small molecule perturbation
Association: gene-small molecule associations by differential expression of gene following small molecule perturbation
Measurement: gene expression by L1000 assay

Increased expression (74):
- 1060P11.3
- AKR1C3 (aldo-keto reductase family 1 member C3)
- ALDH1A1 (aldehyde dehydrogenase 1 family member A1)
- ANXA2 (annexin A2)
- ARC (activity regulated cytoskeleton associated protein)
- ATF3 (activating transcription factor 3)
- BAG3 (BAG cochaperone 3)
- BAMBI (BMP and activin membrane bound inhibitor)
- BTG1 (BTG anti-proliferation factor 1)
- BTG2 (BTG anti-proliferation factor 2)
- BTG3 (BTG anti-proliferation factor 3)
- CA2 (carbonic anhydrase 2)
- CCND2 (cyclin D2)
- CD163 (CD163 molecule)
- CDKN1A (cyclin dependent kinase inhibitor 1A)
- CEACAM7 (CEA cell adhesion molecule 7)
- CHI3L1 (chitinase 3 like 1)
- CHIC2 (cysteine rich hydrophobic domain 2)
- CKS2 (CDC28 protein kinase regulatory subunit 2)
- CLCA4 (chloride channel accessory 4)
- COL11A1 (collagen type XI alpha 1 chain)
- CPM (carboxypeptidase M)
- CXCL8 (C-X-C motif chemokine ligand 8)
- DCN (decorin)
- DDIT3 (DNA damage inducible transcript 3)
- DDIT4 (DNA damage inducible transcript 4)
- DNAJB1 (DnaJ heat shock protein family (Hsp40) member B1)
- DNAJB9 (DnaJ heat shock protein family (Hsp40) member B9)
- DUSP1 (dual specificity phosphatase 1)
- DUSP2 (dual specificity phosphatase 2)
- EFHD1 (EF-hand domain family member D1)
- ELANE (elastase, neutrophil expressed)
- FOS (Fos proto-oncogene, AP-1 transcription factor subunit)
- GADD45A (growth arrest and DNA damage inducible alpha)
- GADD45B (growth arrest and DNA damage inducible beta)
- GMFG (glia maturation factor gamma)
- H2BC8 (H2B clustered histone 8)
- HERPUD1 (homocysteine inducible ER protein with ubiquitin like domain 1)
- HMOX1 (heme oxygenase 1)
- HSD17B2 (hydroxysteroid 17-beta dehydrogenase 2)
- HSPA1A (heat shock protein family A (Hsp70) member 1A)
- HSPA6 (heat shock protein family A (Hsp70) member 6)
- IER5 (immediate early response 5)
- ITM2A (integral membrane protein 2A)
- JUNB (JunB proto-oncogene, AP-1 transcription factor subunit)
- KCTD5 (potassium channel tetramerization domain containing 5)
- KLHL21 (kelch like family member 21)
- MAFF (MAF bZIP transcription factor F)
- MAP1LC3B (microtubule associated protein 1 light chain 3 beta)
- MIR22HG (MIR22 host gene)
- MSX1 (msh homeobox 1)
- MT1M (metallothionein 1M)
- PLIN2 (perilipin 2)
- PMAIP1 (phorbol-12-myristate-13-acetate-induced protein 1)
- PPP1R15A (protein phosphatase 1 regulatory subunit 15A)
- PTGDS (prostaglandin D2 synthase)
- RARRES2 (retinoic acid receptor responder 2)
- RGS2 (regulator of G protein signaling 2)
- RIOK3 (RIO kinase 3)
- RND1 (Rho family GTPase 1)
- ROBO1 (roundabout guidance receptor 1)
- S100P (S100 calcium binding protein P)
- SAT1 (spermidine/spermine N1-acetyltransferase 1)
- SLC27A3 (solute carrier family 27 member 3)
- SLC38A1 (solute carrier family 38 member 1)
- SOD2 (superoxide dismutase 2)
- SPINK1 (serine peptidase inhibitor Kazal type 1)
- STK10 (serine/threonine kinase 10)
- SYNE3 (spectrin repeat containing nuclear envelope family member 3)
- TSPYL2 (TSPY like 2)
- WSB1 (WD repeat and SOCS box containing 1)
- XIST (X inactive specific transcript)
- ZBTB35 (zinc finger and BTB domain containing 35)
- ZFP36 (ZFP36 zinc finger CCCH-type)

Decreased expression (91):
ABHD2 ACOT9 ACP6 ACTN1 AKAP11 AKAP7 ALCAM AMD1 AMIGO2 APEX1 AQP3 ATP6V0E2 B3GNT1 BST2 C3 CBR3 CCND1 CDC20 CDH6 CENPA COASY CSGALNACT1 CXCL12 DAG1 DEFB1
DPYSL3 EGFR ENO2 F2R FPGS FTO FZD7 GALNT2 GREM1 HMGA2 HOXA10 HOXC6 IFIT1 IFITM1 IMP3 JADE2 KANK1 KLHL9 KRT1 LAMC1 LDLRAP1 LGALS3BP LRIG1 LSM5 LY75
MAP3K5 MFHAS1 MX2 NAV2 NETO2 NIPSNAP1 NKX3-1 NPY PCYOX1L PDGFC PDLIM2 PIP4K2B PLK1 PODXL PRORP PSPH QDPR RANBP6 RGS4 RPS4Y1 RRAGA RUNX1 S100A2 SEC23A SERPINE2
SFXN3 SLC3A1 SLC5A6 SMAD3 SMARCA4 SMS SORD TAPBP TARBP1 TBC1D16 TIMM9 TNS3 TSC22D1 TSPYL4 VAT1 VDAC1

Gene set: BRD-K06765193_(E)-2-(1H-Benzoimidazol-2-yl)-3-(5-nitro-furan-2-yl)-acrylonitrile BRD-K06765193_HA1E_6.0_h_10.0_um
